Organism: Homo sapiens
Source: Harmonizome dataset Tahoe Therapeutics Tahoe 100M Perturbation Atlas
Set type: drug perturbation
Association: gene-drug perturbation associations by differential expression of gene following drug perturbation
Measurement: gene expression by RNA-seq

Increased expression (100):
AHNAK, GPC6, SCD, DNAJC5, RERE, YWHAZ, EGFR, UBC, DSTN, KANSL1, LPP, FN1, SRPK2, NAMPT, ITGB1, CERS6, NALF1, BHLHE40, LDHA, TAX1BP1, JMJD1C, PPFIBP1, TMSB10, HNRNPA2B1, ASPH,
DSCAM, PGK1, RPLP1, MYH9, UBR5, TAF15, BBX, CTNNA1, SETD5, NPM1, MBNL1, ITGA2, HSPA9, KMT2E, EEF2, HNRNPU, PARD3, TTC3, SMAD3, RPS27A, ERRFI1, IMMP2L, FNDC3B, NAP1L1, PDE10A,
ANXA2, GPHN, PCBP2, YTHDC1, PTMA, KDM2A, RPL5, MARCHF7, ZFAND3, RPL23, WDR43, ITGA6, CANX, YBX1, RACK1, DST, LSAMP, PLOD2, CTIF, GNAS, PABPC1, HSP90AA1, THSD4, AKAP12, RPL28,
FLNB, SHANK2, NUFIP2, APP, ACTG1, ARID4B, PTK2, HSP90AB1, RUNX1, OSMR, PRRC2C, TAS2R14, TCF12, S100A10, ZBTB20, PPP3CA, RPS12, YWHAG, ARID1B, RPS23, NCOR1, P4HA1, TBL1XR1, RPS25, ZNF292

Decreased expression (100):
CD55 GAPDH VIM CDH13 MT2A HSP90B1 CXCL8 STC1 ELL2 MMAB ROBO2 PDLIM5 GBE1 HMGA2 TRIO PSD3 NKD1 AOPEP P4HB PDE4D LAMA4 NAV2 H3-3B RPL37A VMP1
SLTM SMYD3 MACF1 AGAP1 PKM PRKCA RBPJ NFAT5 TXNRD1 RICTOR TPT1 GCC2 RPL35A DIAPH2 ASH1L FAM13A GMDS CAMTA1 EIF1 HERC4 HSPA5 RPL15 EXT1 SIPA1L3 IGF2BP2
MYOF PLEKHA5 DCBLD2 SEMA3A SRGAP1 RPS3 GCLC COL5A1 ALCAM PRKD3 IGFBP3 GRB10 SPAG9 RPL34 NDRG1 AKAP13 NOP58 RIGI SEC31A PDE3A RPS8 EFNA5 RTN4 VCL MED13
TPM4 GOLGA4 HNRNPC RPL9 SSH2 USP34 IGF2 SLC2A13 RPS6 MAP4K4 ESYT2 ATP9B CACNA2D3 LMO7 MYO1E CPEB4 MKLN1 SLC38A1 NBEAL1 LAMB3 MCL1 ENO1 SAMD4A ERO1A FTH1

Set: Naproxen_NCI-H596
Naproxen perturbation in NCI-H596 cell line (Tahoe Therapeutics)
